Organism: Homo sapiens
Source: Enrichr library LINCS L1000 Chem Pert
Set type: genes differentially expressed after treatment with a drug or compound
Resource: https://clue.io/

Up-regulated or higher (152):
ABCA5, ABCA6, ADCYAP1, ADH5, AGPAT5, AKAP13, ALDOC, AMDHD2, ANP32A, APEH, APOE, AQP1, ARHGAP33, ARHGAP35, ARID4B, ASMTL, ATF5, ATP1A1, ATP2B2, ATP2B3, ATP2C1, ATP6V0C, ATXN10, BCLAF1, BMP7,
BSPRY, BTF3P11, C5, CACNG4, CACNG5, CARMIL1, CASP6, CCKBR, CCL25, CD3G, CD4, CD44, CDC40, CEP72, CERS4, CETN2, CFH, CLDN7, CNOT8, CNTN1, CPA4, CREB1, CREBBP, DCAF10, DDX10,
DICER1, DNAH9, DOCK6, DOCK9, DSN1, EDA, EDA2R, EMC7, EN1, EPOR, ERC2, ERLIN1, ESR1, FAIM, FBXL12, FGA, FOXC2, FSCN1, GABBR2, GLP2R, GOSR1, GPAA1, GPR31, GPX3, GRID2,
GTF2H2B, HDC, HEMK1, HMBS, HNF4G, HOMER2, HSP90B1, IFI44L, IGHM, IMPG1, ITM2B, JPT2, JUN, KCTD5, KIF18B, LHCGR, LMO4, LOXL3, MAP4K5, MELK, MNAT1, MPC2, NABP1, NAXD, NOS3,
NOTCH1, NPRL3, PGRMC1, PHGDH, PHKB, PKLR, PKP3, PLP1, PLS3, PLSCR2, PLSCR4, PLVAP, PLXDC1, PLXNA1, PLXNB1, PODXL, POLR3F, POP5, RFPL2, RFX1, RGS5, RIMS2, RNASEH2A, RNF19B, RPL18,
SIKE1, SLC22A1, SLC27A3, SLC29A1, SLC30A10, SLC35E2A, SLC38A6, SLC3A2, SNAPC3, SNCA, SOD2, SOX11, SPACA9, SPEN, SRPK3, SSTR3, SUB1, TAF4, TDRD3, TRIM13, UBE2C, UTP14A, XK, XPNPEP1, ZNF586,
ZNF783, ZNHIT2

Down-regulated or lower (46):
ABCF2, ABCF3, ACSBG1, ACSL5, ALDOA, ARHGAP33, ATF7IP, B3GALT1, CCDC81, CCZ1, CDC45, CDKN1C, CEND1, CHD3, CHRNG, CLEC1B, CLEC7A, DECR2, DNAH3, EDDM3B, EGFR, EIF5A, ELK4, ERBB3, FH,
HBB, HNRNPH2, JPT2, KRT10, LONP2, MBD3, NALF2, OAS1, OXCT1, PPWD1, PRKCD, PXN, RAE1, RFX5, SLC2A6, ST3GAL5, VIPAS39, ZNF821, ZNF83, ZNF862, ZZEF1

Gene set: CPC020 A549 6H-BRD-K16533489-10.0
